SBI-0640756_A-427
Homo sapiens, Harmonizome dataset Tahoe Therapeutics Tahoe 100M Perturbation Atlas

SBI-0640756 perturbation in A-427 cell line (Tahoe Therapeutics)

Set type: drug perturbation
Association: gene-drug perturbation associations by differential expression of gene following drug perturbation
Measurement: gene expression by RNA-seq

Increased expression (100):
VIM, HSP90AB1, HSP90AA1, FTL, AREG, TPI1, SCD, ASPH, RPS12, GCG, EGR1, ZNF804A, ANKRD12, PTMA, PCDH9, RPS3, ENO1, RPL37A, ERO1A, AKAP9, GOLGB1, RPS8, INTS6, ERC1, DSCAM,
DTNA, HLA-A, MED13L, HERC4, LRRC23, PITPNC1, LDHB, DDIT3, PKM, RPL35A, LOC102724023, ZSWIM6, ANKRD11, PFN1, EIF5B, RPL4, AHRR, BRD2, RPS27A, PEG10, RPS13, TFPI, NACA, TTC3, ANKRD17,
RPS10, MBD5, ANKHD1, PRRC2C, YWHAB, EIF2S2, SRRM2, PAIP2, TIMP2, RPL10A, RPS2, RPS6, NAP1L1, CCT4, PPP1R12A, GON4L, TOMM20, RCOR1, RACK1, KRR1, TM9SF4, KIF1B, GPHN, SNX10, TFCP2,
RPL31, HDGF, HMGA2, PHF21A, CALM1, PRPF40A, VPS72, SET, FAM162A, RPL37, POTEF, PSMA7, AHCYL2, SARNP, SLC5A6, EZR, ADM, RAB7A, UBE2B, PIK3R3, NR2F1, PHACTR4, DOCK1, SBNO1, KPNB1

Decreased expression (100):
- NLGN1 (neuroligin 1)
- GAPDH (glyceraldehyde-3-phosphate dehydrogenase)
- SEMA3A (semaphorin 3A)
- MMP12 (matrix metallopeptidase 12)
- ERBB4 (erb-b2 receptor tyrosine kinase 4)
- SLC2A3 (solute carrier family 2 member 3)
- TXNRD1 (thioredoxin reductase 1)
- AHNAK (AHNAK nucleoprotein)
- HNRNPA2B1 (heterogeneous nuclear ribonucleoprotein A2/B1)
- ZBTB20 (zinc finger and BTB domain containing 20)
- PCDH7 (protocadherin 7)
- STARD4 (StAR related lipid transfer domain containing 4)
- SERPINB2 (serpin family B member 2)
- TMEM123 (transmembrane protein 123)
- NEK7 (NIMA related kinase 7)
- PDE4D (phosphodiesterase 4D)
- CRIM1 (cysteine rich transmembrane BMP regulator 1)
- ECT2 (epithelial cell transforming 2)
- YAP1 (Yes1 associated transcriptional regulator)
- SMURF2 (SMAD specific E3 ubiquitin protein ligase 2)
- MDM2 (MDM2 proto-oncogene)
- BIRC3 (baculoviral IAP repeat containing 3)
- TOP2A (DNA topoisomerase II alpha)
- LMO7 (LIM domain 7)
- BCHE (butyrylcholinesterase)
- ERRFI1 (ERBB receptor feedback inhibitor 1)
- ROBO2 (roundabout guidance receptor 2)
- BIRC2 (baculoviral IAP repeat containing 2)
- ADGRG6 (adhesion G protein-coupled receptor G6)
- TMEM41B (transmembrane protein 41B)
- GASK1B (golgi associated kinase 1B)
- RRM2 (ribonucleotide reductase regulatory subunit M2)
- IL6ST (interleukin 6 cytokine family signal transducer)
- CMSS1 (cms1 ribosomal small subunit homolog)
- KLF6 (KLF transcription factor 6)
- EHBP1 (EH domain binding protein 1)
- HNRNPU (heterogeneous nuclear ribonucleoprotein U)
- USP34 (ubiquitin specific peptidase 34)
- MKI67 (marker of proliferation Ki-67)
- SMC4 (structural maintenance of chromosomes 4)
- SMCHD1 (structural maintenance of chromosomes flexible hinge domain containing 1)
- MARCHF6 (membrane associated ring-CH-type finger 6)
- CKAP5 (cytoskeleton associated protein 5)
- NR5A2 (nuclear receptor subfamily 5 group A member 2)
- DCBLD2 (discoidin, CUB and LCCL domain containing 2)
- RAB1A (RAB1A, member RAS oncogene family)
- EGLN1 (egl-9 family hypoxia inducible factor 1)
- CSE1L (chromosome segregation 1 like)
- HSPA5 (heat shock protein family A (Hsp70) member 5)
- TBL1XR1 (TBL1X/Y related 1)
- CELF2 (CUGBP Elav-like family member 2)
- CENPE (centromere protein E)
- CENPF (centromere protein F)
- TEAD1 (TEA domain transcription factor 1)
- EFNA5 (ephrin A5)
- PPP6R3 (protein phosphatase 6 regulatory subunit 3)
- RAD21 (RAD21 cohesin complex component)
- MIS18BP1 (MIS18 binding protein 1)
- OXR1 (oxidation resistance 1)
- NBAS (NBAS subunit of NRZ tethering complex)
- TMSB10 (thymosin beta 10)
- FAT1 (FAT atypical cadherin 1)
- XPO1 (exportin 1)
- KCNQ5 (potassium voltage-gated channel subfamily Q member 5)
- NUP153 (nucleoporin 153)
- SNCA (synuclein alpha)
- WDR43 (WD repeat domain 43)
- RIMS2 (regulating synaptic membrane exocytosis 2)
- ELF2 (E74 like ETS transcription factor 2)
- ARL5B (ARF like GTPase 5B)
- CCND1 (cyclin D1)
- SRGAP1 (SLIT-ROBO Rho GTPase activating protein 1)
- ZFR (zinc finger RNA binding protein)
- TPX2 (TPX2 microtubule nucleation factor)
- NUP98 (nucleoporin 98 and 96 precursor)
- MYL12B (myosin light chain 12B)
- CDK17 (cyclin dependent kinase 17)
- ARL6IP1 (ARL6 interacting reticulophagy regulator 1)
- UAP1 (UDP-N-acetylglucosamine pyrophosphorylase 1)
- CEP192 (centrosomal protein 192)
- DYRK1A (dual specificity tyrosine phosphorylation regulated kinase 1A)
- MTAP (methylthioadenosine phosphorylase)
- EXOC6B (exocyst complex component 6B)
- PPP2CA (protein phosphatase 2 catalytic subunit alpha)
- OLR1 (oxidized low density lipoprotein receptor 1)
- ASPM (assembly factor for spindle microtubules)
- ASAP1 (ArfGAP with SH3 domain, ankyrin repeat and PH domain 1)
- MATR3 (matrin 3)
- CHD1 (chromodomain helicase DNA binding protein 1)
- IMMP2L (inner mitochondrial membrane peptidase subunit 2)
- FER (FER tyrosine kinase)
- TUBB (tubulin beta class I)
- THOC1 (THO complex subunit 1)
- NPM1 (nucleophosmin 1)
- CANX (calnexin)
- WWOX (WW domain containing oxidoreductase)
- GOLT1B (golgi transport 1B)
- KIF18B (kinesin family member 18B)
- AVL9 (AVL9 cell migration associated)
- THSD7A (thrombospondin type 1 domain containing 7A)
